LJP006 MCF7 24H-PHA-793887-0.37
Homo sapiens, Enrichr library LINCS L1000 Chem Pert

Set type: genes differentially expressed after treatment with a drug or compound
Resource: https://clue.io/

Up-regulated or higher (24):
ANKRD10, CD59, CDC42EP3, CNN1, COL15A1, DST, EMC7, GREM1, H2BC5, HEY1, ITPR1, LGMN, LIMS1, LYN, OSBPL10, P4HTM, QPCT, RFX5, SEL1L3, SGK1, SLC12A2, SLC1A4, TNC, TPD52

Down-regulated or lower (40):
ADI1, ADRB2, ARL6IP1, AURKA, CCNA2, CRTAP, DLGAP5, DLK1, DSG3, DUOX2, FST, GNAI1, GSTZ1, H4C3, HMGB1, HMGB2, HNRNPH3, IGFBP1, IL13RA2, KIF20A, KLK10, MCM7, NAP1L1, NPR3, NR1D2,
POLE2, PXDN, RGS2, RHOBTB3, S100A8, SATB1, SERPINB2, SMC4, SRSF3, STMN1, TAF9B, TRMT5, TSPAN4, TUBB, ZEB2
